# trichostatin A-6434

Organism: Homo sapiens
Source: Harmonizome dataset CMAP Signatures of Differentially Expressed Genes for Small Molecules
Set type: small molecule perturbation
Association: gene-small molecule associations by differential expression of gene following small molecule perturbation
Measurement: gene expression by microarray

Increased expression (99):
- AAMDC (adipogenesis associated Mth938 domain containing)
- ACOT7 (acyl-CoA thioesterase 7)
- ACSBG1 (acyl-CoA synthetase bubblegum family member 1)
- AHNAK2 (AHNAK nucleoprotein 2)
- AKAP12 (A-kinase anchoring protein 12)
- ALDOC (aldolase, fructose-bisphosphate C)
- ARMCX2 (armadillo repeat containing X-linked 2)
- BAIAP3 (BAI1 associated protein 3)
- CAVIN1 (caveolae associated protein 1)
- CCDC28A (coiled-coil domain containing 28A)
- CDC42EP3 (CDC42 effector protein 3)
- CDH15 (cadherin 15)
- CDKN2D (cyclin dependent kinase inhibitor 2D)
- CHST12 (carbohydrate sulfotransferase 12)
- CLGN (calmegin)
- CORO1A (coronin 1A)
- CRISPLD2 (cysteine rich secretory protein LCCL domain containing 2)
- CTSV (cathepsin V)
- CXADR (CXADR cell adhesion molecule)
- CYP46A1 (cytochrome P450 family 46 subfamily A member 1)
- DHRS2 (dehydrogenase/reductase 2)
- DNAI7 (dynein axonemal intermediate chain 7)
- DOCK4 (dedicator of cytokinesis 4)
- DPYSL4 (dihydropyrimidinase like 4)
- EFNA3 (ephrin A3)
- EFNB3 (ephrin B3)
- EGR1 (early growth response 1)
- ELOVL4 (ELOVL fatty acid elongase 4)
- EPOR (erythropoietin receptor)
- FAM13A (family with sequence similarity 13 member A)
- FKBP1B (FKBP prolyl isomerase 1B)
- FSCN1 (fascin actin-bundling protein 1)
- FYN (FYN proto-oncogene, Src family tyrosine kinase)
- GABARAPL1 (GABA type A receptor associated protein like 1)
- GEM (GTP binding protein overexpressed in skeletal muscle)
- GFPT2 (glutamine--fructose-6-phosphate transaminase 2)
- GLDC (glycine decarboxylase)
- GLRX (glutaredoxin)
- GRK5 (G protein-coupled receptor kinase 5)
- GTF2B (general transcription factor IIB)
- HEY1 (hes related family bHLH transcription factor with YRPW motif 1)
- HSPA2 (heat shock protein family A (Hsp70) member 2)
- IFIT1 (interferon induced protein with tetratricopeptide repeats 1)
- IRF7 (interferon regulatory factor 7)
- ITM2C (integral membrane protein 2C)
- KIF21B (kinesin family member 21B)
- KLHL24 (kelch like family member 24)
- LIMA1 (LIM domain and actin binding 1)
- MAP1B (microtubule associated protein 1B)
- MAST3 (microtubule associated serine/threonine kinase 3)
- MLF1 (myeloid leukemia factor 1)
- MMD (monocyte to macrophage differentiation associated)
- MUC3B (mucin 3B, cell surface associated)
- NEDD9 (neural precursor cell expressed, developmentally down-regulated 9)
- NPC1 (NPC intracellular cholesterol transporter 1)
- NXN (nucleoredoxin)
- OASL (2'-5'-oligoadenylate synthetase like)
- OPTN (optineurin)
- PADI3 (peptidyl arginine deiminase 3)
- PDE4DIP (phosphodiesterase 4D interacting protein)
- PIK3CD (phosphatidylinositol-4,5-bisphosphate 3-kinase catalytic subunit delta)
- PKNOX2 (PBX/knotted 1 homeobox 2)
- PLK3 (polo like kinase 3)
- PMEL (premelanosome protein)
- PPP2R5B (protein phosphatase 2 regulatory subunit B'beta)
- PSMB9 (proteasome 20S subunit beta 9)
- RAI2 (retinoic acid induced 2)
- RASGRP2 (RAS guanyl releasing protein 2)
- RBFOX2 (RNA binding fox-1 homolog 2)
- RGL1 (ral guanine nucleotide dissociation stimulator like 1)
- RGS2 (regulator of G protein signaling 2)
- RPL3L (ribosomal protein L3 like)
- RPS6KA2 (ribosomal protein S6 kinase A2)
- RUNDC3B (RUN domain containing 3B)
- SAT1 (spermidine/spermine N1-acetyltransferase 1)
- SELENOP (selenoprotein P)
- SERPINB5 (serpin family B member 5)
- SERPINB9 (serpin family B member 9)
- SERPINI1 (serpin family I member 1)
- SH3GL3 (SH3 domain containing GRB2 like 3, endophilin A3)
- SIRT4 (sirtuin 4)
- SLC17A7 (solute carrier family 17 member 7)
- SLC30A3 (solute carrier family 30 member 3)
- SPAG9 (sperm associated antigen 9)
- SPEF1 (sperm flagellar and cilia associated 1)
- STK17A (serine/threonine kinase 17a)
- SYNE3 (spectrin repeat containing nuclear envelope family member 3)
- SYT11 (synaptotagmin 11)
- TBXA2R (thromboxane A2 receptor)
- TENT5C (terminal nucleotidyltransferase 5C)
- TIMP3 (TIMP metallopeptidase inhibitor 3)
- TUFT1 (tuftelin 1)
- ULBP2 (UL16 binding protein 2)
- VDR (vitamin D receptor)
- WDR47 (WD repeat domain 47)
- WIPI1 (WD repeat domain, phosphoinositide interacting 1)
- ZBTB48 (zinc finger and BTB domain containing 48)
- ZCCHC24 (zinc finger CCHC-type containing 24)
- ZDHHC11 (zDHHC palmitoyltransferase 11)

Decreased expression (100):
DKK1, PRR15L, RALGPS2, SFMBT1, STBD1, ZNHIT2, ADNP, SETD1B, COIL, CLDN9, SMAD7, YAP1, MID1IP1, GATA3, EFNA1, IRX5, PPAN, METTL8, TSKU, INHBB, WDR4, LY6G5C, CBR3, RPRD2, ZHX2,
ZMIZ1, MEX3C, FOXA1, ZIC1, CBFA2T3, GTF2IRD1, CDC42EP1, RNF126P1, NR2F2, ZBED1, LRFN4, MYC, GMEB1, PAGR1, ZBTB38, BRINP3, TRIM16, IRS1, CALHM2, SIX1, BCAR3, MEPCE, TMEM268, KBTBD4, PTPN9,
ZNF573, AMIGO2, NUAK1, CCNO, GMEB2, SRSF4, CTDSP1, BATF, STC2, RBM23, HOXC13, HOXC11, ACKR3, BAGE, ITPKB, COA7, EXOSC10, CHKB, DFFB, SOX12, NRIP1, TRAF3IP2, RASGRP1, MSL1, LOC100287590,
TRIB3, LRCH1, P2RY6, CTCF, ZFHX3, TLCD3A, BANP, UBTF, ZNF787, FJX1, KEAP1, AKAP8, DNMT3A, SLC6A14, NPY1R, TGIF1, H1-3, CCND1, ZC3H4, AP5S1, OPA3, XBP1, HMGXB4, DHRS3, E2F3
